# CPC009 VCAP 24H-BRD-K42489623-10.0

Organism: Homo sapiens
Source: Enrichr library LINCS L1000 Chem Pert
Set type: genes differentially expressed after treatment with a drug or compound
Resource: https://clue.io/

Up-regulated or higher (106):
ABAT, ABCA1, ADD3, ADH5, AKAP9, ALDOB, ALOX5AP, AMT, AMZ2, ANKRD12, APBB2, APOE, ARHGEF3, ASIC2, ASRGL1, B3GALT1, BNC2, BTN3A3, C11ORF48, C12orf43, C2CD5, C5, CACFD1, CANT1, CASKIN2,
CCNA2, CCND2, CCR3, CD81, CDH15, CDHR1, CDKN2D, CEBPD, CEP104, CEP170, CEP97, CGGBP1, CLN3, DAG1, DICER1, DKK3, DNAH9, DNAJC4, DTL, DYNC1LI2, EI24, EP300, ERC2, ERGIC3, ERLIN1,
HAX1, HCG4B, HSP90B1, IGHM, ITGB5, JUN, KCND3, KLF3-AS1, LOC100170939, LOXL1, LYRM1, MBNL2, METTL4, MNAT1, MSRA, MYLK, NOC2L, NUP214, OXCT1, PHGDH, PLS3, PLSCR2, PLSCR4, PLXDC1, PLXNA1,
PLXNB1, PODXL, PTK2B, RAD50, RFPL2, RFX1, RIMS2, RITA1, RNASEH2A, RPAP1, SIKE1, SLC22A1, SLC29A1, SLC30A10, SLC38A6, SLC3A2, SOD2, SPINK2, SPPL2B, SQLE, SRC, SRPK3, SSTR3, STX1A, SYNE2,
SYNGR3, TEX41, TFDP1, TMEM258, TP53, TWF2

Down-regulated or lower (47):
AIF1, ATP2B1, ATP6V0A2, ATXN1, ATXN10, BZW1, CABIN1, CASP1, CD27, CHMP6, CHRD, CLINT1, CNOT3, CNOT4, COBLL1, COPB2, CPNE3, CPOX, CTNNA1, CYP2A7, DPP6, DTX2, FTCD, FUT9, GNA11,
HTR3A, IFI44L, INTS3, KCNJ12, KRT31, LPGAT1, MTCL1, NRIP3, OR10J1, PARM1, RECK, SMNDC1, SPTAN1, TBX10, TEDC2, YRDC, ZNF783, ZNF787, ZNF79, ZNHIT2, ZNHIT3, ZNHIT6
